BRD-A20968261_-666_SKB_24.0_h_10.0_um
Homo sapiens, Harmonizome dataset LINCS L1000 CMAP Signatures of Differentially Expressed Genes for Small Molecules

Set type: small molecule perturbation
Association: gene-small molecule associations by differential expression of gene following small molecule perturbation
Measurement: gene expression by L1000 assay

Increased expression (70):
CCL4, FRS2, HAL, CDH1, GATM, FOLR1, STAR, LTF, LIG1, SPON1, CP, SERPINC1, PAK6, DLK1, DDX3Y, SELL, ARG1, RBP4, LAPTM4B, BCL2, ANP32E, SYNE1, TREM1, KDM5D, INHBA,
ITK, RUNX3, CCR7, HP, TNC, PTPN6, AEBP1, LAMP3, CLU, IL1B, CYP2E1, SERPINA6, PRSS21, WFDC2, GPR183, AUTS2, KCNS3, COLEC11, 1060P11.3, CADM1, HBB, RHOBTB3, PRUNE1, PDZK1, BHMT2,
EREG, ETV1, EGR3, GPX3, JARID2, TCF4, SERPINB2, CD83, MYB, CYTH1, BDH1, FAM117A, RASGRP1, PLAC8, SPTLC2, IL7R, SERPINA1, SH2D1A, KLK8, COL11A1

Decreased expression (91):
- A2M (alpha-2-macroglobulin)
- ACAT2 (acetyl-CoA acetyltransferase 2)
- ACSL3 (acyl-CoA synthetase long chain family member 3)
- ADI1 (acireductone dioxygenase 1)
- AHNAK2 (AHNAK nucleoprotein 2)
- AKR1C3 (aldo-keto reductase family 1 member C3)
- AKR7A2 (aldo-keto reductase family 7 member A2)
- BSG (basigin (Ok blood group))
- CAMSAP2 (calmodulin regulated spectrin associated protein family member 2)
- CAPN2 (calpain 2)
- CAST (calpastatin)
- CAV1 (caveolin 1)
- CAV2 (caveolin 2)
- CAVIN1 (caveolae associated protein 1)
- CD44 (CD44 molecule (IN blood group))
- CEACAM7 (CEA cell adhesion molecule 7)
- CEP15 (centrosomal protein 15)
- CHI3L1 (chitinase 3 like 1)
- CLIC5 (CLIC family member 5)
- COTL1 (coactosin like F-actin binding protein 1)
- CRIM1 (cysteine rich transmembrane BMP regulator 1)
- CSRP1 (cysteine and glycine rich protein 1)
- CTNND1 (catenin delta 1)
- DEGS1 (delta 4-desaturase, sphingolipid 1)
- DKK1 (dickkopf Wnt signaling pathway inhibitor 1)
- DLD (dihydrolipoamide dehydrogenase)
- DUSP3 (dual specificity phosphatase 3)
- EPAS1 (endothelial PAS domain protein 1)
- ERBB2 (erb-b2 receptor tyrosine kinase 2)
- FABP4 (fatty acid binding protein 4)
- FABP5 (fatty acid binding protein 5)
- FADS2 (fatty acid desaturase 2)
- FLRT2 (fibronectin leucine rich transmembrane protein 2)
- FN1 (fibronectin 1)
- FSTL1 (follistatin like 1)
- GOLT1B (golgi transport 1B)
- GSN (gelsolin)
- H2AX (H2A.X variant histone)
- HERPUD1 (homocysteine inducible ER protein with ubiquitin like domain 1)
- HLA-B (major histocompatibility complex, class I, B)
- HMG20B (high mobility group 20B)
- HSPA13 (heat shock protein family A (Hsp70) member 13)
- IDI1 (isopentenyl-diphosphate delta isomerase 1)
- IGFBP7 (insulin like growth factor binding protein 7)
- ITGAE (integrin subunit alpha E)
- KCNMA1 (potassium calcium-activated channel subfamily M alpha 1)
- KIF5B (kinesin family member 5B)
- LAMP2 (lysosome associated membrane protein 2)
- LGALS3 (galectin 3)
- MDFIC (MyoD family inhibitor domain containing)
- MKNK2 (MAPK interacting serine/threonine kinase 2)
- MME (membrane metalloendopeptidase)
- NUP85 (nucleoporin 85)
- NVL (nuclear VCP like)
- OLFM4 (olfactomedin 4)
- PAWR (pro-apoptotic WT1 regulator)
- PCNA (proliferating cell nuclear antigen)
- POLR2E (RNA polymerase II, I and III subunit E)
- PON2 (paraoxonase 2)
- PPIC (peptidylprolyl isomerase C)
- PTEN (phosphatase and tensin homolog)
- PTGDS (prostaglandin D2 synthase)
- PYCARD (PYD and CARD domain containing)
- RARRES1 (retinoic acid receptor responder 1)
- RFTN1 (raftlin, lipid raft linker 1)
- S100A10 (S100 calcium binding protein A10)
- S100A8 (S100 calcium binding protein A8)
- SAT1 (spermidine/spermine N1-acetyltransferase 1)
- SCAND1 (SCAN domain containing 1)
- SEMA3C (semaphorin 3C)
- SEPTIN9 (septin 9)
- SLC12A2 (solute carrier family 12 member 2)
- SLC16A3 (solute carrier family 16 member 3)
- SLC38A1 (solute carrier family 38 member 1)
- SMPDL3A (sphingomyelin phosphodiesterase acid like 3A)
- SPAG16 (sperm associated antigen 16)
- SPINK1 (serine peptidase inhibitor Kazal type 1)
- SPOCK1 (SPARC (osteonectin), cwcv and kazal like domains proteoglycan 1)
- STAT1 (signal transducer and activator of transcription 1)
- STS (steroid sulfatase)
- SYNM (synemin)
- TACC2 (transforming acidic coiled-coil containing protein 2)
- TES (testin LIM domain protein)
- TIMM13 (translocase of inner mitochondrial membrane 13)
- TM4SF1 (transmembrane 4 L six family member 1)
- TNFRSF21 (TNF receptor superfamily member 21)
- TRAPPC3 (trafficking protein particle complex subunit 3)
- TSPAN4 (tetraspanin 4)
- TYROBP (transmembrane immune signaling adaptor TYROBP)
- XIST (X inactive specific transcript)
- YBX3 (Y-box binding protein 3)
